Organism: Homo sapiens
Source: Enrichr library MCF7 Perturbations from GEO
Set type: genes differentially expressed in MCF7 cells after a perturbation
Resource: http://www.ncbi.nlm.nih.gov/geo/

Up-regulated or higher (402):
ARPC3, RPS6, ZNF146, NAP1L1, SNHG6, BRIP1, MELK, IARS2, TOPBP1, RDX, PMPCB, SUPT16H, MRPL15, NDUFA5, CHMP2B, KTN1, YWHAZ, GGCT, H2BC5, TOP1, HACD3, THUMPD1, HMGB3, ATP5PB, XRCC5,
SYNCRIP, NDUFA1, ANLN, ATRX, MATR3, LXN, NMD3, GMFB, PUM1, ACTR3, GMNN, PSMA1, PPIG, DNAJA1, RBBP7, SNHG19, RBBP8, RPS20, NIFK, ZC3H11A, EIF4B, FUT8, RAP2C, EIF3H, HMMR,
EIF3A, MYO5C, SEC62, STARD7, PSMC6, SEC11A, PUS7, C2orf69, SRP54, FMR1, PLOD2, ATP5F1A, HNRNPA3, MAPK6, HEATR6, UBE4A, ZNF185, NPM1, NCOA3, HADHB, ANP32E, RPL7L1, RAN, SEPTIN7, TOP2B,
NCAPG2, HSP90AB1, ATP5MC1, SKA2, SCP2, VBP1, EPCAM, MTERF3, RHOBTB3, SRI, UFC1, NRIP1, BZW1, EIF5B, EID1, BEX3, MAL2, SEC61B, ATAD2, ARL6IP1, PLK2, TOP2A, RPS8, NOP58, BMI1,
ITGAV, HNRNPA2B1, KARS1, NBN, SEM1, ANP32B, UBR7, DDX5, CCDC6, ESRP1, ACTR2, ZNF680, DARS1, FAM217B, USP1, KPNA2, EIF3E, NUCKS1, PRXL2A, BCLAF1, TMEM14A, TATDN1, RPL36AL, NCOA4, DNAAF2,
EIF3M, SERINC1, TPR, TOMM7, MORF4L1, ADAR, GPD1L, UBXN4, MRPS21, EIF2S2, ERH, ATP6AP2, RASEF, ZCRB1, THOC2, NSA2, GOLGA5, TMED10, PSMA4, NRAS, SHCBP1, NCBP2, TCEAL4, RUMY4, KPNB1,
NUP107, H4C3, MRFAP1L1, RBM25, BPTF, HNRNPR, NRCAM, HMCN1, TMEM126A, YME1L1, RSRC2, NAA50, DHX40, FAM220A, UBB, ZNG1F, HSP90AA1, UTP3, RPS27A, RPL5, RPL4, ISCU, CCNH, MTIF2, CDK1,
CANX, CTSH, CCNG1, GNPNAT1, VAMP7, BRCC3, PNRC2, CCT8, LSM1, PNN, PPP1R12A, DAD1, MPHOSPH10, SACK1B, SYT1, PSMD14, HSPD1, BASP1, RPS6KB1, HMGN1, TRIM37, DYNC1I2, RRM2B, SELENOF, HMGB1,
RPN2, SF3B1, EMC2, USP16, SEPHS2, EPS8, WDR12, HSPA9, HEXB, PSMC2, RPL13AP6, RAD51C, TMED2, EIF2A, KRCC1, UGP2, SLC6A14, CAMSAP2, TAF7, EPRS1, LRR1, CD164, INTS13, MICU2, SNRPD3,
CBX1, RTRAF, DSP, CAPZA2, LAP3, SH3BGRL, EBPL, PRPF40A, TMX1, COX16, SEMA3C, USP8, RPE, CSE1L, SMC4, H2AC6, SH3YL1, EIF5, ROBO1, PTPRK, RPS23, PDCD10, TUBD1, CKS1B, RPL7,
PPP1CC, CCDC83, HMGN3, HAT1, SNRPE, TBCB, GTF3C6, HIF1A, TSLIG1, RRM1, LRP11, SLC39A6, DBI, SSB, NUP35, DLGAP5, CYTOR, MORF4, ARMC1, SHLD2, H2BC12, KIF21A, CCT5, SLC38A1, CDC123,
RPF2, SET, PSMD10, RPL22, EEF2, PPIC, CEBPZ, HNRNPA1L2, MYO1B, ARL6IP5, IARS1, RPL6, DDX21, PRC1, KYNU, METTL5, HNRNPA0, DLD, NEDD8, SLC38A2, RRAGA, HNRNPH3, PPA1, RASGRP1, AK3,
XPOT, NCKAP1, SPPL2A, PRKAR1A, C2CD5, EEF1B2, SETP4, CCT6A, TTC3, SYTL2, HNRNPH1, LUC7L3, DHX15, RPL34, KIF5B, BAZ1A, RPL22L1, EXOC1, NONO, CSDE1, RAB13, HTATSF1, HNRNPA1, ZC3H15, DDX3X,
CEP55, CHURC1, RRS1, SNHG32, RAD21, RND3, RPL11, PNPT1, MTDH, OSBPL9, EMC4, ZWINT, ANXA3, MALAT1, CCT2, TAX1BP1, COMMD8, CBX3, BAMBI, TPD52L1, CCDC47, NOL11, THOC7, C14orf119, MYO6,
HSPH1, ZWILCH, YWHAB, SBDS, HSP90B1, EIF4A2, DEK, DDX1, NT5C3A, TBC1D9, ACSL3, PBK, SNHG1, PPM1D, HLTF, SUCLA2, CYCS, BCAS2, FAM162A, TBK1, BIRC6, ZNG1A, DKC1, NBPF15, MRFAP1,
SMC3, CD24, SUGT1, GHITM, RACGAP1, GTF2IP1, ILF2, TPRKB, GDI2, UBL3, GALNT7, ATOSA, HSPE1, NEK7, TMBIM6, SMIM15, SYTL5, NAE1, DECR1, HNRNPA1P10, SRP14, MRPL3, NACA, MRPL42, EEIG2,
RAB1A, WWP1

Down-regulated or lower (197):
RPLP0P6, MYC, HNRNPF, KRT18, SAT1, PSMD8, PKM, S100A11, POLR2I, IFITM3, TAGLN2, DCAF6, EIF1, KRT8, RPL24, NDUFV3, RPL18, SSR4, SGK1, QARS, ISOC1, TUBB, RAB5IF, ANAPC11, TUBB3,
WDR82, GPX4, ATP6AP1, CFL1, NANS, NQO1, SFXN2, PRR13, MDH2, CLIC3, CLIC1, TFF1, RPL12, H2AJ, PFN1, CAV1, FTH1P5, MT-ND2, SURF1, OAZ1, ATP6V0B, TNFRSF12A, HSPA1B, CYC1, CMC1,
RPS3, RPLP0, SNRPD2, RAB31, RPL36A, NDUFAB1, STARD10, GATA3, UGDH, LUZP6, ACTG1, TST, MT1HL1, RPL27, ID2, SFN, SAC3D1, CD81, TUBA1C, ATP5F1E, MT-CO2, PUF60, BLVRB, CDKN1B, PRDX1,
MT-ND3, H2AC19, CEBPB, MT-CO1, RPSA, MT-ATP6, HSPA1A, YBX1, FBP1, PIAS3, ALYREF, RPP21, LAMTOR1, ALDOA, PPP1CA, MREG, CSNK2B, LDOC1, NDUFA13, ACTN1, JUP, PSMG2, DCXR, XBP1, RAD23A,
FLNA, IER3, COX5B, CA2, MT-ND4, FAU, HINT2, GTF3A, DYNLL2, CLDN3, S100P, CELSR2, GET1, NDUFB11, ID3, RPA3, PRSS23, UQCRC1, TUBA1B, NACA4P, ADRM1, EDF1, TUBB4B, LASP1, UBE2S,
RPL8, S100A10, TK1, TSPAN13, PSMB3, JAGN1, NME1, PEDS1, TPD52L2, AHCY, CAPNS1, MARCKSL1, ATRAID, PSMA6, UQCRQ, TMA7, RAMP3, EEF1G, ELOB, ID1, RPL39, RPL13, GDF15, SYNGR2, FTH1,
RPS15, RPS26, METRNL, CYB5A, FTL, KRT6A, BCAS3, PPIB, DYNC2I2, PPIF, UBA52, NDUFB10, TKT, RNASEH2A, TUBA1A, C12orf75, PSMB5, TPI1, PKIB, GNB2, PPP1R7, ACTB, CXCL12, RPS25, HLA-A,
RPS5, RPS11, AP2S1, RPL15, HSPB1, PPP4C, PSMA7, MSRB1, ARF4, GPI, STUB1, P4HB, PGAM1, LGALS3, RNASEK, ZFAND2A, RPL28, RPS2, KLF10, DSTN, POLR2J, MGP

Gene set: CDH2 siRNA 96 hrs GSE53668 mcf7:296
Study: GSE53668
